Gene list: LJP007 A549 24H-PD-0325901-10
Species: Homo sapiens
Database: Enrichr library LINCS L1000 Chem Pert
Set type: genes differentially expressed after treatment with a drug or compound
Resource: https://clue.io/

Up-regulated or higher (17):
AHNAK, CES1, CFB, COL9A3, EPS8L2, HMOX1, HSPB8, IGF1R, LAMA3, MTSS1, PXDN, RASGRP1, SERPINA3, SPON2, SULT1A1, SYNGR3, TRAM2

Down-regulated or lower (13):
- TGFBR2 (transforming growth factor beta receptor 2)
- FOSL1 (FOS like 1, AP-1 transcription factor subunit)
- RAP1GAP (RAP1 GTPase activating protein)
- RFC5 (replication factor C subunit 5)
- RFC3 (replication factor C subunit 3)
- PTPN12 (protein tyrosine phosphatase non-receptor type 12)
- CD9 (CD9 molecule)
- CCNA2 (cyclin A2)
- EIF5 (eukaryotic translation initiation factor 5)
- IGF2BP3 (insulin like growth factor 2 mRNA binding protein 3)
- CXCL1 (C-X-C motif chemokine ligand 1)
- POLE2 (DNA polymerase epsilon 2, accessory subunit)
- CIT (citron rho-interacting serine/threonine kinase)
